Organism: Homo sapiens
Source: Harmonizome dataset Tahoe Therapeutics Tahoe 100M Perturbation Atlas
Set type: drug perturbation
Association: gene-drug perturbation associations by differential expression of gene following drug perturbation
Measurement: gene expression by RNA-seq

Increased expression (100):
HSP90AA1, MCL1, NR3C1, MCTP1, HSPH1, CAMK1D, HOMER1, NDRG1, HIVEP2, GBE1, P4HB, CHGB, SREBF2, VEGFA, SNAP25, SMOC1, SVIL, ASPH, PLOD2, LRATD1, EP400, NANOS1, LRFN2, KLHL29, KIF26B,
NAV2, DNAJB6, RNF213, PSME4, FOS, HYOU1, SMAD3, EGLN3, DGKD, PHLDA1, ANKRD36C, RAP2A, ANKH, FNDC3A, RNPS1, GALNT2, TOP1, TJP1, SND1, SETX, WLS, HERC4, AKAP13, DOCK5, MPRIP,
MSN, FLNB, IVNS1ABP, HSPA8, POTEF, EIF5, DENND1A, AGO2, ST18, BPNT2, SLC38A2, ANO6, SH3PXD2A, NR4A1, DUSP10, TTC19, HUWE1, RIGI, STAT3, TNFRSF21, SFPQ, NEDD4L, FLNA, NUP58, EIF4G2,
ZDHHC14, CCNY, MBNL1, KDM4C, ELOVL5, LPIN1, EGFR, GOSR2, CACNA1A, GRB10, EPHA4, MYH9, TUSC3, NUFIP2, SCG2, TSC22D2, NUP98, DNAJC3, VCL, HSPB1, LIMCH1, TP53BP1, FAM120A, CEMIP2, SCARB1

Decreased expression (100):
- NALF1 (NALCN channel auxiliary factor 1)
- PTMA (prothymosin alpha)
- PEG10 (paternally expressed 10)
- ENO1 (enolase 1)
- MT2A (metallothionein 2A)
- TOP2A (DNA topoisomerase II alpha)
- RPS3 (ribosomal protein S3)
- PDE4B (phosphodiesterase 4B)
- PDE10A (phosphodiesterase 10A)
- SYT1 (synaptotagmin 1)
- KCND2 (potassium voltage-gated channel subfamily D member 2)
- ROBO1 (roundabout guidance receptor 1)
- RAD21 (RAD21 cohesin complex component)
- RIMS2 (regulating synaptic membrane exocytosis 2)
- RPL26 (ribosomal protein L26)
- SNTG1 (syntrophin gamma 1)
- ADGRL2 (adhesion G protein-coupled receptor L2)
- RIT2 (Ras like without CAAX 2)
- HSPA5 (heat shock protein family A (Hsp70) member 5)
- RPL37 (ribosomal protein L37)
- SLC7A2 (solute carrier family 7 member 2)
- FTL (ferritin light chain)
- DGKB (diacylglycerol kinase beta)
- CENPF (centromere protein F)
- PGK1 (phosphoglycerate kinase 1)
- IFI6 (interferon alpha inducible protein 6)
- FOXC1 (forkhead box C1)
- MKI67 (marker of proliferation Ki-67)
- SET (SET nuclear proto-oncogene)
- ARL6IP1 (ARL6 interacting reticulophagy regulator 1)
- STC1 (stanniocalcin 1)
- GPC6 (glypican 6)
- TMSB4X (thymosin beta 4 X-linked)
- RPL37A (ribosomal protein L37a)
- LOC112694756 (uncharaterized LOC112694756)
- NKAIN2 (sodium/potassium transporting ATPase interacting 2)
- MIS18BP1 (MIS18 binding protein 1)
- SASH1 (SAM and SH3 domain containing 1)
- HNRNPU (heterogeneous nuclear ribonucleoprotein U)
- NFIA (nuclear factor I A)
- YWHAE (tyrosine 3-monooxygenase/tryptophan 5-monooxygenase activation protein epsilon)
- MAP1B (microtubule associated protein 1B)
- NIPBL (NIPBL cohesin loading factor)
- NCOR1 (nuclear receptor corepressor 1)
- GAPDH (glyceraldehyde-3-phosphate dehydrogenase)
- RPL4 (ribosomal protein L4)
- NAP1L1 (nucleosome assembly protein 1 like 1)
- ZEB1 (zinc finger E-box binding homeobox 1)
- TRIO (trio Rho guanine nucleotide exchange factor)
- IGF1R (insulin like growth factor 1 receptor)
- FGF14 (fibroblast growth factor 14)
- RBM25 (RNA binding motif protein 25)
- DTNA (dystrobrevin alpha)
- ATP5F1B (ATP synthase F1 subunit beta)
- LDHA (lactate dehydrogenase A)
- NIPSNAP2 (nipsnap homolog 2)
- PCDH9 (protocadherin 9)
- NCAM1 (neural cell adhesion molecule 1)
- TNKS (tankyrase)
- STXBP5L (syntaxin binding protein 5L)
- TENM1 (teneurin transmembrane protein 1)
- CACNA2D1 (calcium voltage-gated channel auxiliary subunit alpha2delta 1)
- RPS12 (ribosomal protein S12)
- DPYSL3 (dihydropyrimidinase like 3)
- TNRC6B (trinucleotide repeat containing adaptor 6B)
- KCNB2 (potassium voltage-gated channel subfamily B member 2)
- CALM2 (calmodulin 2)
- SCG3 (secretogranin III)
- RACK1 (receptor for activated C kinase 1)
- SYNE2 (spectrin repeat containing nuclear envelope protein 2)
- TAX1BP1 (Tax1 binding protein 1)
- PCSK1 (proprotein convertase subtilisin/kexin type 1)
- ZBTB20 (zinc finger and BTB domain containing 20)
- COA1 (cytochrome c oxidase assembly factor 1)
- TPR (translocated promoter region, nuclear basket protein)
- CNKSR3 (CNKSR family member 3)
- RPL19 (ribosomal protein L19)
- SINHCAF (SIN3-HDAC complex associated factor)
- MARCHF6 (membrane associated ring-CH-type finger 6)
- LIFR (LIF receptor subunit alpha)
- AGBL4 (AGBL carboxypeptidase 4)
- RPL11 (ribosomal protein L11)
- MYCBP2 (MYC binding protein 2)
- RPL23 (ribosomal protein L23)
- HSP90AB1 (heat shock protein 90 alpha family class B member 1)
- BCAS3 (BCAS3 microtubule associated cell migration factor)
- SGIP1 (SH3GL interacting endocytic adaptor 1)
- KCTD8 (potassium channel tetramerization domain containing 8)
- KIAA0825 (KIAA0825)
- H1-0 (H1.0 linker histone)
- SGO2 (shugoshin 2)
- IGF2BP3 (insulin like growth factor 2 mRNA binding protein 3)
- SF3B2 (splicing factor 3b subunit 2)
- ZFR (zinc finger RNA binding protein)
- ESRRG (estrogen related receptor gamma)
- UQCRB (ubiquinol-cytochrome c reductase binding protein)
- HMGB2 (high mobility group box 2)
- JAZF1 (JAZF zinc finger 1)
- AOPEP (aminopeptidase O (putative))
- ANKHD1 (ankyrin repeat and KH domain containing 1)

Gene list: S-Adenosyl-L-methionine (disulfate tosylate)_SHP-77
S-Adenosyl-L-methionine (disulfate tosylate) perturbation in SHP-77 cell line (Tahoe Therapeutics)
